# CPC013 PC3 24H-BRD-K28789065-10.0

Organism: Homo sapiens
Source: Enrichr library LINCS L1000 Chem Pert
Set type: genes differentially expressed after treatment with a drug or compound
Resource: https://clue.io/

Up-regulated or higher (23):
- ABCA5 (ATP binding cassette subfamily A member 5)
- ADCK2 (aarF domain containing kinase 2)
- AHNAK (AHNAK nucleoprotein)
- API5 (apoptosis inhibitor 5)
- ASAP3 (ArfGAP with SH3 domain, ankyrin repeat and PH domain 3)
- ASRGL1 (asparaginase and isoaspartyl peptidase 1)
- BNC2 (basonuclin zinc finger protein 2)
- C6orf62 (chromosome 6 open reading frame 62)
- CGA (glycoprotein hormones, alpha polypeptide)
- CHRNG (cholinergic receptor nicotinic gamma subunit)
- CRY2 (cryptochrome circadian regulator 2)
- CTRB2 (chymotrypsinogen B2)
- DSG2 (desmoglein 2)
- FAM234B (family with sequence similarity 234 member B)
- GAPDH (glyceraldehyde-3-phosphate dehydrogenase)
- HADHA (hydroxyacyl-CoA dehydrogenase trifunctional multienzyme complex subunit alpha)
- HLF (HLF transcription factor, PAR bZIP family member)
- HLTF (helicase like transcription factor)
- IL6ST (interleukin 6 cytokine family signal transducer)
- NAXD (NAD(P)HX dehydratase)
- SHC1 (SHC adaptor protein 1)
- SLC5A6 (solute carrier family 5 member 6)
- SNCA (synuclein alpha)

Down-regulated or lower (9):
CDK10 ZSCAN2 ECEL1 ZNF10 CNIH1 COA1 BAD ZNF862 ZSCAN18
